Organism: Homo sapiens
Source: Enrichr library LINCS L1000 Chem Pert
Set type: genes differentially expressed after treatment with a drug or compound
Resource: https://clue.io/

Up-regulated or higher (36):
- ADAM10 (ADAM metallopeptidase domain 10)
- ADAM12 (ADAM metallopeptidase domain 12)
- ATF3 (activating transcription factor 3)
- CASP10 (caspase 10)
- COL11A1 (collagen type XI alpha 1 chain)
- CRIP1 (cysteine rich protein 1)
- DAPK1 (death associated protein kinase 1)
- ELOVL5 (ELOVL fatty acid elongase 5)
- ENPP1 (ectonucleotide pyrophosphatase/phosphodiesterase 1)
- FXYD3 (FXYD domain containing ion transport regulator 3)
- FZD7 (frizzled class receptor 7)
- GALNT7 (polypeptide N-acetylgalactosaminyltransferase 7)
- GATA6 (GATA binding protein 6)
- GREM1 (gremlin 1, DAN family BMP antagonist)
- IFI6 (interferon alpha inducible protein 6)
- IGF1 (insulin like growth factor 1)
- ITM2C (integral membrane protein 2C)
- LMCD1 (LIM and cysteine rich domains 1)
- MAB21L2 (mab-21 like 2)
- MAGEA12 (MAGE family member A12)
- MAGEA3 (MAGE family member A3)
- MAGEA6 (MAGE family member A6)
- MAMLD1 (mastermind like domain containing 1)
- MFAP5 (microfibril associated protein 5)
- MMP11 (matrix metallopeptidase 11)
- MX2 (MX dynamin like GTPase 2)
- PELI2 (pellino E3 ubiquitin protein ligase family member 2)
- PLSCR4 (phospholipid scramblase 4)
- PROM1 (prominin 1)
- RBM47 (RNA binding motif protein 47)
- RPS11 (ribosomal protein S11)
- SEPTIN10 (septin 10)
- SULF1 (sulfatase 1)
- SYNM (synemin)
- TNFSF10 (TNF superfamily member 10)
- UGCG (UDP-glucose ceramide glucosyltransferase)

Down-regulated or lower (19):
- AKAP12 (A-kinase anchoring protein 12)
- BEX1 (brain expressed X-linked 1)
- CADM1 (cell adhesion molecule 1)
- CAMK2N1 (calcium/calmodulin dependent protein kinase II inhibitor 1)
- CBX6 (chromobox 6)
- CDC25B (cell division cycle 25B)
- COL4A5 (collagen type IV alpha 5 chain)
- CST7 (cystatin F)
- EFEMP1 (EGF-like fibulin extracellular matrix protein 1)
- FAS (Fas cell surface death receptor)
- GLUL (glutamate-ammonia ligase)
- GPX3 (glutathione peroxidase 3)
- HNRNPC (heterogeneous nuclear ribonucleoprotein C)
- HNRNPH3 (heterogeneous nuclear ribonucleoprotein H3)
- ITPR1 (inositol 1,4,5-trisphosphate receptor type 1)
- LYZ (lysozyme)
- MAOA (monoamine oxidase A)
- PIK3R1 (phosphoinositide-3-kinase regulatory subunit 1)
- SERPINA1 (serpin family A member 1)

Gene set: LJP006 SKBR3 3H-MK-2206-0.12
